Gene set: LJP006 HEPG2 24H-AT-7519-10
Species: Homo sapiens
Database: Enrichr library LINCS L1000 Chem Pert
Set type: genes differentially expressed after treatment with a drug or compound
Resource: https://clue.io/

Up-regulated or higher (93):
FOSB, REEP5, CRTAP, KCNJ15, GM2A, RABGAP1L, KCNMA1, MFAP2, GOLGA8H, PTP4A2, CFH, LDHB, FOLR1, TFDP2, HTATIP2, FUCA1, BSCL2, ACOT7, IDS, CD81, GPNMB, TNFSF10, IFITM1, UCHL1, PROS1,
IGFBP3, FMO2, ATP2B1, COL3A1, MAGEA3, LYN, SLC25A36, MYO6, MCUR1, TUSC3, GALNT7, ASAH1, CTSS, CLNS1A, POSTN, SLC67A1, ME1, IL2RG, MAN2B1, GPM6A, COL5A2, MAOA, NFAT5, MRC2, CTTN,
PDK4, RHOQ, EGR1, LTBP1, ACKR3, FBN1, MMP12, RTN3, ADD3, S100A11, AMFR, TFPI, MAGEA6, ECHDC2, RAB25, GALNT12, AOC1, STC1, NTS, SYNGR3, ADAMTS1, COG5, TXNIP, WFDC2, GAA,
SLC39A8, SPINT2, TMBIM6, SCP2, CREG1, VAT1, VIM, TMEM109, GSTP1, SCPEP1, PRAME, LAMP3, GDE1, TGFA, PCYOX1, TXN, TSPAN3, GSTZ1

Down-regulated or lower (96):
USP22, DNAJB1, ITGA6, FCMR, GSPT2, TYMS, NXN, OSER1, SORL1, RAE1, ERBB2, TGFBR2, CDC42EP3, LTF, TTN, SNRPB, HSPA8, TIMM9, FBXO21, CDC42EP4, HMOX1, H1-0, RPS4Y1, LYZ, JMJD6,
DHRS2, CCL20, ARHGEF3, KRT23, ZFP36L2, NEB, TOB1, ABLIM1, NDC80, HMGCS1, CCNA2, CCNB2, CEBPB, POU2AF1, ZHX2, GLOD4, SMAD1, SLC38A2, CLIC5, IL32, IDI1, TLE1, MSMB, RBM38, CEP57,
RRM2, ATP1B1, TXLNA, DNAJA1, JCHAIN, G3BP2, PTP4A1, SEH1L, RPS11, GJA1, CPA3, CEBPA, MB, MAFF, CA2, METTL3, NOP56, MYBPC1, PEG3, CHORDC1, MRPL15, KLK10, MED17, TM4SF1, PARP2,
PPP2R3C, TUBB2A, POLE2, NGDN, S100P, CENPA, CD200, HSPH1, PTPRE, DCK, BCL6, PCNA, SH3BP4, KLK5, KRT14, CASP7, ARHGAP29, XBP1, RNMT, USP6NL, PNP
